# Fumaric acid_NCI-H2347

Organism: Homo sapiens
Source: Harmonizome dataset Tahoe Therapeutics Tahoe 100M Perturbation Atlas
Set type: drug perturbation
Association: gene-drug perturbation associations by differential expression of gene following drug perturbation
Measurement: gene expression by RNA-seq

Fumaric acid perturbation in NCI-H2347 cell line (Tahoe Therapeutics)

Increased expression (100):
MYH9, PLEC, NDRG1, EEF2, VEGFA, BHLHE40, LAMB3, TMSB4X, HNRNPA1, TRIO, LAMC2, LOC112694756, HSPA8, CALR, ACTG1, EEF1A1, GRB10, HNRNPA2B1, HSP90AB1, HNRNPH1, SLC2A1, KRT8, EEF1G, TNIP1, RPL3,
FLNA, KRT7, RPL4, HLA-B, RACK1, MYL6, SMAD3, PPP1R15A, TPM3, MSN, RPL37, PPARD, FLNB, SQSTM1, SDC4, NONO, NFKBIZ, ABTB2, NPM1, PLAU, APLP2, HNRNPU, KRT18, IGFBP3, MAL2,
ITGA3, RPL23, HNRNPDL, AHDC1, MYO5B, EZR, PKM, LMNA, DDIT4, TUFT1, HLA-A, ASPH, SUPT5H, SET, EIF4H, RPS3, FTH1, APP, SPTBN1, DUSP10, PCBP2, RPL11, NFKBIA, MPRIP, ELL2,
RPS12, PRRC2C, SRRM2, NUMA1, YWHAG, CNBP, HDGF, QSOX1, RPL37A, BRD2, TSPAN15, HNRNPD, HNRNPM, RPL13A, DNAJC5, SEMA3B, ANXA11, SPTAN1, IRF6, PTK2, MICAL3, ITPR3, YBX3, EIF4G1, HIVEP2

Decreased expression (100):
GAPDH, ITGA2, HSPA5, FTL, POTEF, CD2AP, HMGA1, ERO1A, HSP90B1, ZFP36L1, TMEM263, S100A10, NPEPPS, TM4SF1, PARP14, TMEM123, IFI16, SMURF2, UBC, ARID4B, LIMCH1, PABPC1, LY6E, IFI27, RBPJ,
TOP2A, NUCKS1, TPT1, ARL6IP1, AP3B1, ERBIN, STRN3, CCNI, LMO7, MAP4, CANX, MDK, HIF1A, GNAS, TANC2, TOP1, SEC31A, MAP4K5, WSB1, KDM5B, PDIA3, EDIL3, FUT8, ANKIB1, JMJD1C,
ITCH, GARS1, IFI6, WASF2, RPS23, CCND1, RAB1A, SLMAP, P4HA1, TSC22D2, ARHGAP29, KCTD9, TAX1BP1, MBNL1, HSPB1, STAU1, RICTOR, SETD5, ANKRD28, LMAN1, ALCAM, ZFAND6, VDAC1, KCNQ5, PTMA,
UBE2D3, SLC38A2, IFIH1, PDLIM5, SP100, NRP1, RNF145, MIS18BP1, IFITM3, PRRC1, DLG1, NT5C2, PARD3, VEZT, ZFAND3, TM9SF3, RPL8, IER3, CAPZA1, ARFGAP3, RPL32, EPS8, KHDRBS1, TRAM1, BZW1
